Set: Mesenchymal impcs expanded mean typical, PMC6747490 (Table1)
Species: Homo sapiens
Database: Enrichr library Table Mining of CRISPR Studies
Study: PMC6747490
Set type: hits from tables of published CRISPR screens

Genes (9):
- CD44 (CD44 molecule (IN blood group))
- THY1 (Thy-1 cell surface antigen)
- ITGB1 (integrin subunit beta 1)
- MME (membrane metalloendopeptidase)
- VCAM1 (vascular cell adhesion molecule 1)
- CD14 (CD14 molecule)
- NT5E (5'-nucleotidase ecto)
- ITGA5 (integrin subunit alpha 5)
- ENG (endoglin)
